Set: ARVCF
Species: Homo sapiens
Database: Harmonizome dataset CM4AI KOLF21J CRISPRi Gene Perturbation Atlas
Description: armadillo repeat gene deleted in velocardiofacial syndrome. Armadillo Repeat gene deleted in Velo-Cardio-Facial syndrome (ARVCF) is a member of the catenin family. This family plays an important role in the formation of adherens junction complexes, which are thought to facilitate communication between the inside and outside environments of a cell. The ARVCF gene was isolated in the search for the genetic defect responsible for the autosomal dominant Velo-Cardio-Facial syndrome (VCFS), a relatively common human disorder with phenotypic features including cleft palate, conotruncal heart defects and facial dysmorphology. The ARVCF gene encodes a protein containing two motifs, a coiled coil domain in the N-terminus and a 10 armadillo repeat sequence in the midregion. Since these sequences can facilitate protein-protein interactions ARVCF is thought to function in a protein complex. In addition, ARVCF contains a predicted nuclear-targeting sequence suggesting that it may have a function as a nuclear protein. [provided by RefSeq, Jun 2010] (NCBI Entrez Gene Database, 421)
Set type: gene perturbation
Association: gene-gene perturbation associations by differential expression of gene A following perturbation of gene B
Measurement: gene expression by RNA-seq

Increased expression (215):
CLEC1A, SNPH, OXER1, ZNF98, C3orf22, TMPRSS11F, GATA3, SCG2, ROBO4, NFAM1, TEX12, GDF10, PTGIR, LCN15, KCNN4, TSPAN32, MISP, WNT2, CES3, GUCY1A1, DPPA3, SYCP1, TXNDC8, VWA5B2, PPBP,
TNFRSF13B, LY86, SLC26A1, SLC6A19, GOT1L1, SLC5A7, FAM180B, NPIPA8, FGL2, CYP4F12, RSPO3, CYP7A1, KCNE1, TSPAN1, DLL4, WNT8B, LBX2, UNC45B, TCAF2, FOXA1, C8orf48, CSTL1, ADAD2, SSTR4, TNFSF18,
DIRAS2, NUGGC, LDHC, OR56B2, RCVRN, SPEM1, STMN4, OR2T8, SPRR2F, TNFSF8, SAG, RAB36, GPR34, CCER1, ST6GALNAC1, SPEGNB, REELD1, RHEX, SMIM43, PLPP4, ANGPTL8, VSIR, ZNF726, MS4A3, GDF6,
PTPRH, DTHD1, CPED1, FRMD7, SLC22A10, P2RY2, NTRK2, GPR75, CCDC17, IL31RA, GOLGA7B, GPR132, GTSF1, CLDN22, CCR8, GJD4, KCNT1, C1QL2, TFEC, CCDC116, PCDHGB4, EPO, SCN3A, CDH19, POTEC,
ODF4, TTC9B, DCSTAMP, CYP26B1, PATE4, KLK15, C20orf144, PTPN22, POU3F2, TRADD, TRIM55, EDN1, SYNE3, ACSM5, NOX1, TBC1D26, DUOX2, SCML4, ZXDA, ACKR1, FAM25G, CARD6, ABCA10, OR9Q1, IL9R,
SLC4A1, MEIG1, CA5A, CTRB1, SLC25A31, PMCH, LMX1A, KIAA1755, ZNF804A, TTC22, DRC7, FOXN1, MYL4, WFDC11, TAGAP, NLRP5, MAGEA12, TEX35, ANXA8, HEPACAM, MMP13, TG, TCN1, BANF2, TF,
LANCL3, PRSS37, MEIS1, KIF19, PIANP, STOML1, TMEM196, TUBB4B, HCK, RBIS, FGF9, ARSI, RSPH6A, SERPINE1, ANKRD33, EMCN, KLHL35, CNGB1, PCDHB4, PRSS51, HSPA1L, NAP1L5, DNPH1, PIR, LMAN2,
EIF5AL1, LAMTOR3, OPRD1, KTN1, MRFAP1L1, LIMK1, POLG2, SOX21, E4F1, SIN3A, HTR1D, COXFA4, RAB5A, MRGPRF, GOLGB1, LAMB4, AKT1, RNF34, ANXA11, TAF1B, NOP58, TMEM59L, OTUD6A, GDPD2, MCM2,
EXOC6, C6orf120, GPANK1, HLA-B, WAPL, REV3L, PPA1, FABP5, NDUFS7, HCN4, DBNDD1, FAM184A, SPATA32, SMO, RABGGTB

Decreased expression (90):
- CEBPA (CCAAT enhancer binding protein alpha)
- SH2D6 (SH2 domain containing 6)
- RXFP1 (relaxin family peptide receptor 1)
- MAPK8IP2 (mitogen-activated protein kinase 8 interacting protein 2)
- CNR1 (cannabinoid receptor 1)
- PSORS1C2 (psoriasis susceptibility 1 candidate 2)
- FOXP2 (forkhead box P2)
- DAND5 (DAN domain BMP antagonist family member 5)
- OXT (oxytocin/neurophysin I prepropeptide)
- PRDM16 (PR/SET domain 16)
- SULT6B1 (sulfotransferase family 6B member 1)
- RNF183 (ring finger protein 183)
- TSHZ1 (teashirt zinc finger homeobox 1)
- LDAH (lipid droplet associated hydrolase)
- TDRD1 (tudor domain containing 1)
- SFXN3 (sideroflexin 3)
- PNMA6F (PNMA family member 6F)
- TAF9B (TATA-box binding protein associated factor 9b)
- LY6H (lymphocyte antigen 6 family member H)
- PRR18 (proline rich 18)
- VIT (vitrin)
- STKLD1 (serine/threonine kinase like domain containing 1)
- PDE6C (phosphodiesterase 6C)
- NPAP1 (nuclear pore associated protein 1)
- EPPIN (epididymal peptidase inhibitor)
- C6orf58 (chromosome 6 open reading frame 58)
- MAEL (maelstrom spermatogenic transposon silencer)
- LPAR5 (lysophosphatidic acid receptor 5)
- KCNS1 (potassium voltage-gated channel modifier subfamily S member 1)
- ALDH3B1 (aldehyde dehydrogenase 3 family member B1)
- GOLGA8T (golgin A8 family member T)
- SVOP (SV2 related protein)
- AKNAD1 (AKNA domain containing 1)
- TCAP (titin-cap)
- SLC30A10 (solute carrier family 30 member 10)
- TMPRSS2 (transmembrane serine protease 2)
- WDR13 (WD repeat domain 13)
- HMGA2 (high mobility group AT-hook 2)
- PLIN4 (perilipin 4)
- GET3 (guided entry of tail-anchored proteins factor 3, ATPase)
- SHPRH (SNF2 histone linker PHD RING helicase)
- NPIPB9 (nuclear pore complex interacting protein family member B9)
- RBM44 (RNA binding motif protein 44)
- KIF1C-AS1 (KIF1C antisense RNA 1)
- DLG4 (discs large MAGUK scaffold protein 4)
- NEIL2 (nei like DNA glycosylase 2)
- HECW2 (HECT, C2 and WW domain containing E3 ubiquitin protein ligase 2)
- ANKRD45 (ankyrin repeat domain 45)
- TMC7 (transmembrane channel like 7)
- DELE1 (DAP3 binding cell death enhancer 1)
- DEK (DEK proto-oncogene)
- TMEM171 (transmembrane protein 171)
- UQCRB (ubiquinol-cytochrome c reductase binding protein)
- LRIG3 (leucine rich repeats and immunoglobulin like domains 3)
- TUBB6 (tubulin beta 6 class V)
- CCDC183 (coiled-coil domain containing 183)
- KLHL4 (kelch like family member 4)
- LHFPL2 (LHFPL tetraspan subfamily member 2)
- GPR82 (G protein-coupled receptor 82)
- KLRB1 (killer cell lectin like receptor B1)
- UCK2 (uridine-cytidine kinase 2)
- CNPY4 (canopy FGF signaling regulator 4)
- BBX (BBX high mobility group box domain containing)
- CYP2J2 (cytochrome P450 family 2 subfamily J member 2)
- TTC8 (tetratricopeptide repeat domain 8)
- ZNF704 (zinc finger protein 704)
- MN1 (MN1 proto-oncogene, transcriptional regulator)
- FAM135A (family with sequence similarity 135 member A)
- TRIM5 (tripartite motif containing 5)
- UBE2C (ubiquitin conjugating enzyme E2 C)
- CCDC77 (coiled-coil domain containing 77)
- ACSBG2 (acyl-CoA synthetase bubblegum family member 2)
- RAMACL (RNA guanine-7 methyltransferase activating subunit like)
- FAHD2A (fumarylacetoacetate hydrolase domain containing 2A)
- TAFA4 (TAFA chemokine like family member 4)
- TRIM72 (tripartite motif containing 72)
- GNPDA1 (glucosamine-6-phosphate deaminase 1)
- RDH11 (retinol dehydrogenase 11)
- TEFM (transcription elongation factor, mitochondrial)
- BDP1 (BDP1 general transcription factor IIIB subunit)
- KLC1 (kinesin light chain 1)
- ZCCHC14 (zinc finger CCHC-type containing 14)
- CPSF6 (cleavage and polyadenylation specific factor 6)
- GINS2 (GINS complex subunit 2)
- BAZ1A (bromodomain adjacent to zinc finger domain 1A)
- MSN (moesin)
- THEM4 (thioesterase superfamily member 4)
- USP19 (ubiquitin specific peptidase 19)
- ICAM5 (intercellular adhesion molecule 5)
- HOMEZ (homeobox and leucine zipper encoding)
